Organism: Homo sapiens
Source: Harmonizome dataset Tahoe Therapeutics Tahoe 100M Perturbation Atlas
Set type: drug perturbation
Association: gene-drug perturbation associations by differential expression of gene following drug perturbation
Measurement: gene expression by RNA-seq

Increased expression (100):
HSP90AA1 LDHA RPS4Y1 VIM PABPC1 FGB RPL3 EEF2 APP CXCL8 FTH1 SLC38A2 UBASH3B ERO1A PPP3CA TPM4 DYNC1H1 TOP2A MKLN1 RERE HSP90AB1 THBS1 ERBIN GPRC5A PCBP2
CYP1B1 CALR MYL12B EEF1G ZNF207 YWHAE RPL13A KCNQ5 HSP90B1 GNAS PTMA COTL1 COPA HDGF BASP1 UGCG RPL23 NQO1 USP3 HNRNPA2B1 CANX ECT2 AHNAK TUBB ANXA2
MYL12A FLNA FAM168A WDR43 PRKDC TBL1XR1 RPL18A PKM CSDE1 ARHGAP29 RPL11 PAWR ANKRD11 SUPT5H TXNRD1 RPL4 CHN1 DNMT1 TMEM123 TPD52 RPS4X ACTN1 LASP1 CCNL1 RBPJ
ADGRG6 ARHGAP12 PTK2 YME1L1 PUM1 PDIA6 DHX15 ANKRD28 NAP1L1 NHS KPNB1 FNBP1L PPP1R15A VDAC1 RHOA BHLHE40 RRM2 NPTN SRGN IST1 HYOU1 RACGAP1 P4HB CELF1 KLF6

Decreased expression (100):
PDE4D, MT2A, PM20D1, AKAP12, RPS2, GRAMD1B, GAPDH, TMSB10, PTP4A1, NR4A2, PITPNC1, NPM1, STC1, POTEF, HIVEP2, ITGB1, GBE1, ARIH1, USP34, FNDC3B, PYGL, TM4SF1, DOCK5, PFDN2, IER3,
GOLGB1, TFPI2, CLTC, HSPA8, MARK3, MAP1LC3B, UBR5, COXFA4L3, GOLT1B, KIF5B, VPS13B, TBC1D8, ROBO2, RTN4, EIF1, EEF1A1, RPS6, SEMA3C, NUMB, SAMD4A, ZSWIM6, KTN1, CALM2, MGAT5, TFPI,
ATXN1, CYP24A1, BMP6, BRD2, UBXN4, GOLGA4, WWOX, CDCP1, EGFR, NIPBL, EHBP1, ZBTB20, SRPK1, NRIP1, SIPA1L1, MTDH, ITGA2, EGR1, RPS18, PPP4R3A, SENP6, PDIA3, NBEAL1, CHD1, ARID1B,
ATF4, MBTPS1, RBMS3, IGFBP3, CBFB, ITCH, EPC1, RB1CC1, BPNT2, LRCH3, NDRG1, KMT2C, IGF2BP3, TERF2IP, CCNY, LOC102724023, RCOR1, PCNX1, CNBP, CREBBP, CCL5, RPL12, PHIP, RPLP1, MNAT1

Set: Ribociclib_NCI-H2030
Ribociclib perturbation in NCI-H2030 cell line (Tahoe Therapeutics)
